# CPC011 PC3 6H-irinotecan hydrochloride trihydrate-10.0

Organism: Homo sapiens
Source: Enrichr library LINCS L1000 Chem Pert
Set type: genes differentially expressed after treatment with a drug or compound
Resource: https://clue.io/

Up-regulated or higher (35):
- PHKB (phosphorylase kinase regulatory subunit beta)
- ZWINT (ZW10 interacting kinetochore protein)
- SLC27A3 (solute carrier family 27 member 3)
- LMX1B (LIM homeobox transcription factor 1 beta)
- NRTN (neurturin)
- UBE2C (ubiquitin conjugating enzyme E2 C)
- MAP4K5 (mitogen-activated protein kinase kinase kinase kinase 5)
- KRT5 (keratin 5)
- AP2S1 (adaptor related protein complex 2 subunit sigma 1)
- FOXG1 (forkhead box G1)
- NR0B2 (nuclear receptor subfamily 0 group B member 2)
- ATP2B1 (ATPase plasma membrane Ca2+ transporting 1)
- NRSN2 (neurensin 2)
- HBS1L (HBS1 like translational GTPase)
- FAM120A (family with sequence similarity 120 member A)
- MTMR7 (myotubularin related protein 7)
- RARB (retinoic acid receptor beta)
- NR0B1 (nuclear receptor subfamily 0 group B member 1)
- DTNA (dystrobrevin alpha)
- EMC7 (ER membrane protein complex subunit 7)
- LPGAT1 (lysophosphatidylglycerol acyltransferase 1)
- ZSWIM1 (zinc finger SWIM-type containing 1)
- ZWILCH (zwilch kinetochore protein)
- TM9SF1 (transmembrane 9 superfamily member 1)
- HAVCR1 (hepatitis A virus cellular receptor 1)
- NPBWR2 (neuropeptides B and W receptor 2)
- PNOC (prepronociceptin)
- ITPK1 (inositol-tetrakisphosphate 1-kinase)
- FAM131B (family with sequence similarity 131 member B)
- NPR2 (natriuretic peptide receptor 2)
- ECEL1 (endothelin converting enzyme like 1)
- SHTN1 (shootin 1)
- P2RY2 (purinergic receptor P2Y2)
- CYP2W1 (cytochrome P450 family 2 subfamily W member 1)
- BTF3P11 (basic transcription factor 3 pseudogene 11)

Down-regulated or lower (33):
- LAGE3 (L antigen family member 3)
- FBLN1 (fibulin 1)
- AQP7 (aquaporin 7)
- ABCA6 (ATP binding cassette subfamily A member 6)
- KIF2C (kinesin family member 2C)
- ATP6V0C (ATPase H+ transporting V0 subunit c)
- ILK (integrin linked kinase)
- LSR (lipolysis stimulated lipoprotein receptor)
- GATA2 (GATA binding protein 2)
- CDC42EP4 (CDC42 effector protein 4)
- GCLC (glutamate-cysteine ligase catalytic subunit)
- ATP6V1D (ATPase H+ transporting V1 subunit D)
- NUP62 (nucleoporin 62)
- FDFT1 (farnesyl-diphosphate farnesyltransferase 1)
- CAPNS1 (calpain small subunit 1)
- COL4A3 (collagen type IV alpha 3 chain)
- RFC5 (replication factor C subunit 5)
- ABCC5 (ATP binding cassette subfamily C member 5)
- RUVBL1 (RuvB like AAA ATPase 1)
- PHKG2 (phosphorylase kinase catalytic subunit gamma 2)
- ARFIP2 (ARF interacting protein 2)
- IL4R (interleukin 4 receptor)
- CACNB1 (calcium voltage-gated channel auxiliary subunit beta 1)
- OXCT1 (3-oxoacid CoA-transferase 1)
- APOBR (apolipoprotein B receptor)
- TMCO1 (transmembrane and coiled-coil domains 1)
- CHN2 (chimerin 2)
- SYNGR3 (synaptogyrin 3)
- HSPB1 (heat shock protein family B (small) member 1)
- ADD3 (adducin 3)
- CFLAR (CASP8 and FADD like apoptosis regulator)
- PPARG (peroxisome proliferator activated receptor gamma)
- ATP5MJ (ATP synthase membrane subunit j)
